Gene set: BRD-K30674856
Species: Homo sapiens
Database: Harmonizome dataset LINCS L1000 CMAP Chemical Perturbation Consensus Signatures
Set type: small molecule perturbation
Association: gene-small molecule associations by differential expression of gene following small molecule perturbation
Measurement: gene expression by L1000 assay

Increased expression (223):
CD5, PTPRK, CES3, NBPF10, PI15, FAT1, CABIN1, DCLK1, RPGR, AHNAK, ALK, OPHN1, ITPR1, PHKA1, CORO7, AKAP13, EML4, S100A10, PARD3, ANXA1, EGLN3, SERHL2, CD44, NINL, DRC4,
DCT, ARL4C, CD37, UGGT1, PCNT, HSF4, ARHGAP32, MID2, GAL3ST1, RPS11, NT5DC3, TFPI2, EZR, PRODH, KCNA3, DNAI4, PILRB, NOL6, ADNP2, FCGBP, USP34, CELSR1, TSGA10, NCR3, EEF1A1,
HIP1R, RPS6KB1, GABBR1, EPB41L4A, IKBKB, RPL32, CA9, GGA2, DLG5, ANGPTL4, WDR73, RAB36, RHPN1-AS1, SIDT1, TCF7L1, DDX21, ATP1B3, NETO2, CA5B, ARNT2, KRT32, CSNK1A1, TLE3, PDE8A, HACD3,
RBMS2, SMO, GMIP, FABP7, LMO3, PNMA8A, CS, LPXN, SLITRK2, REEP2, HTR4, SNRPD3, PTPRF, SDCBP, NFIB, GPSM3, BRD4, ANXA2, GNA14, C22orf46P, ZNF93, LRRFIP1, IFNA10, ARHGAP29, NFX1,
ACSBG1, DDX18, FGD6, HYDIN, TSPOAP1, ATP1B2, MFSD6, EPS8L1, JAK3, IFT88, SORCS3, NEK11, BCR, NBEA, RPS3A, INSL4, SLC7A1, ANKEF1, CAB39L, PIK3R5, CDC42SE1, SLC16A4, AP1B1, ZNF384, BCO1,
MAPK10, NTRK3, ADPRH, ENTREP1, ACO1, SLC26A10P, UBE2H, ABCC1, CAST, USP16, GPRC5A, GALNT14, DGKD, SMG7, P2RX2, RAD54L2, PIEZO1, AEBP1, SGK2, KIF13A, GGTLC2, RPL31, RABEP1, BRWD1, TNFSF8,
MARK2, TMEM94, GRK3, ASPH, PTPN7, SLC1A6, MAN2C1, MYO9B, PKD1P1, SLC16A10, HUWE1, NSUN5, GJA1, CYP11B2, SMOX, TCN2, PBXIP1, B3GALT5, ADAM8, SEMA6A, STX4, MCHR1, RAB3D, CD9, CTNNB1,
ARHGEF17, IFNA17, APOBR, MAGI2, GOLGA6A, LINC01260, SCD5, LORICRIN, KBTBD11, P2RY4, PMEL, PMS2P3, NMB, GRIA1, SOSTDC1, ZNF208, RPS23, ZNF43, ZFP2, GSPT1, PEX11A, N4BP2L1, ZNF507, HIPK2, MRPS14,
LAMA1, ZC3H13, SETD4, PDE4B, NOLC1, EPB41, MVB12B, FLNB, CD3E, FRY, CACNB2, MTMR11, MYO1B, AFF4, MCM3AP-AS1, GUCA2B, USB1, NRCAM, MERTK, RNASEL, RASGRF1, ZNHIT6, STRA6

Decreased expression (199):
TBCC, TBCCD1, SLC10A3, FAM3A, CRP, TNNT3, TTR, DACT1, MAGEB3, PNPLA3, OXT, GREM2, TAF11, GJB1, BST2, TRIT1, SIRT5, NAA10, H2BC11, DIABLO, AK1, LY6G6D, TNNI2, VBP1, TBX2,
LAGE3, MIA2, TAF2, KRTAP1-1, CCDC28B, PPP1R12A, TRIAP1, HNF4A, CDYL, PTGFR, APOA1, C9, TMEM11, MYH2, VNN1, TMEM187, RDH14, ECHS1, RNF34, CSF3, PRDX4, ANGEL2, KCNH6, FIBP, SOCS5,
YIPF4, POP5, WDCP, VPREB1, TNFSF4, FKBPL, OPA3, PRPS1, PTPN2, IL7, CDH8, SLC25A21, GPR45, RNASEH2A, VPS52, NACA2, SH3PXD2A, NPC1L1, HUS1, VGLL3, VPS8, STAC, TMEM115, FLRT2, ATP5IF1,
ENOX2, CPN2, MCUR1, RAD17, RECK, CSTF3, CPEB3, CMKLR2, NDUFB7, SRD5A3, ANAPC5, APOO, ATP6V0A2, APOC3, KIFBP, STEEP1, RDH11, ELF2, SYCP1, AFG2B, CUZD1, MYH1, MYOZ2, RBM48, RAB33B,
LEPR, SLC38A4, BTN3A3, BRSK2, HP, UQCRC1, SMC5, BPNT1, SHISAL1, PDGFRA, RIC8B, ALDH6A1, STON1, OTULINL, FAM50A, NAT1, CLEC4A, ST7L, ACTA1, IDH3G, KNG1, MYBPC2, ENPP2, ZNF768, SERPINC1,
PDHA2, GAMT, CLEC1B, PRSS1, SELE, EDRF1, COIL, SLC25A4, C1orf50, TSLIG3A, PKNOX1, UBL4A, TPM3, HTR2C, SIRT4, NME8, LRRC2, NDC80, HAS1, AKAP4, TSBP1, CREB3L1, CPT2, NR1D2, LYRM1,
NUP88, CEP192, DHX15, CELA3B, PRPF38B, NR1I2, RP2, DNAJB14, SERPINA7, TAS2R10, FOXA2, BCAP31, EMC6, ASTE1, MTUS2, SERPINA1, APOF, PPP3CC, PQBP1, PKLR, CKM, CH25H, SYNPO2L, PRRG1, PHF24,
CPB2, ZCCHC24, RNF5, ETAA1, TNNT2, PKD1L1-AS1, CINP, TLL2, ARL6IP4, YTHDF3, CSRP3, EXO5, EDIL3, INS, NNMT, HSD11B1, ERG28, KCNB2, MYL2, RGS7, MLX, MAG, LEPROTL1, PNLIP
